Organism: Homo sapiens
Source: Enrichr library LINCS L1000 Chem Pert
Set type: genes differentially expressed after treatment with a drug or compound
Resource: https://clue.io/

Up-regulated or higher (40):
- PTN (pleiotrophin)
- TRAF3IP2 (TRAF3 interacting protein 2)
- YWHAE (tyrosine 3-monooxygenase/tryptophan 5-monooxygenase activation protein epsilon)
- ID1 (inhibitor of DNA binding 1)
- CSGALNACT1 (chondroitin sulfate N-acetylgalactosaminyltransferase 1)
- ANOS1 (anosmin 1)
- DMD (dystrophin)
- PRKCH (protein kinase C eta)
- COL1A2 (collagen type I alpha 2 chain)
- PGK1 (phosphoglycerate kinase 1)
- DUSP10 (dual specificity phosphatase 10)
- KYNU (kynureninase)
- CCN2 (cellular communication network factor 2)
- GSDME (gasdermin E)
- C6orf62 (chromosome 6 open reading frame 62)
- POSTN (periostin)
- TSPYL5 (TSPY like 5)
- PBX3 (PBX homeobox 3)
- CPM (carboxypeptidase M)
- SSBP2 (single stranded DNA binding protein 2)
- RASA1 (RAS p21 protein activator 1)
- VDAC1 (voltage dependent anion channel 1)
- RPS11 (ribosomal protein S11)
- CADM1 (cell adhesion molecule 1)
- CELF2 (CUGBP Elav-like family member 2)
- EIF1AY (eukaryotic translation initiation factor 1A Y-linked)
- TENT5A (terminal nucleotidyltransferase 5A)
- PPP1CB (protein phosphatase 1 catalytic subunit beta)
- RPS4Y1 (ribosomal protein S4 Y-linked 1)
- TRAM1 (translocation associated membrane protein 1)
- SLC43A3 (solute carrier family 43 member 3)
- EMP2 (epithelial membrane protein 2)
- RCAN1 (regulator of calcineurin 1)
- SEC22B (SEC22 homolog B, vesicle trafficking protein)
- RPL38 (ribosomal protein L38)
- PCDH9 (protocadherin 9)
- MAGT1 (magnesium transporter 1)
- VWA5A (von Willebrand factor A domain containing 5A)
- AGPAT5 (1-acylglycerol-3-phosphate O-acyltransferase 5)
- PDE4DIP (phosphodiesterase 4D interacting protein)

Down-regulated or lower (34):
ANPEP AZGP1 BCL6 CLU COPS7A CST7 CXCL13 EEF1A2 EFNB2 FABP4 GALNT6 GATA3 IGFBP2 LOC100505650 LSM5 MAPT MYBL1 MYRF PCNA PLAAT4 PRG2 PTPRC RNASE3 SCNN1A SST
TACSTD2 TFF1 TFF3 THAP11 TPI1 TUBB2A VCAN XIST ZFP36L1

Gene set: LJP008 HCC515 24H-UNC0638-0.37
